ATP6V0A1
Homo sapiens, CM4AI KOLF21J CRISPRi Gene Perturbation Atlas, Harmonizome

Up-regulated genes (226):
SPATA31H1, SPANXB1, CFHR3, CST11, GPR61, ADAM18, PAFAH1B3, INTS9, CWH43, GPT, C2orf78, SHCBP1L, MEP1B, RIN1, ISL2, POLE, SLC45A2, POGLUT3, TEX53, GUCY1A1, IL11RA, CIMAP1D, PSKH2, FBXO28, COL20A1,
NRP2, C7, NUTM2D, SERPINB3, ARMCX5-GPRASP2, MYOM2, CDH10, MAEL, HLA-DQA1, TAF7L, KIAA1671, MMP13, HIC1, SPEF1, ATP7B, DRD3, CHRND, C6, MAGEC3, SPRN, SRL, KRT86, CACNA2D4, NYX, EPGN,
CH25H, GJB4, NTRK1, CDH19, SPATA22, RNF148, VWA3B, VTCN1, CHMP5, CCNA1, IFNE, ZNF223, OR4M2, SLC38A3, SMARCA1, OOEP, SLC10A4, ARMC12, FES, COL6A5, ACSBG2, SLC25A34, RIMBP2, MKRN1, MFAP4,
DCT, TXNDC15, TAS2R60, DHRS7, ENTPD8, C1QTNF9B, MYOZ2, ZIM2, OPRK1, LIPK, ZNF721, PJA1, SLC22A10, TOR2A, GLP2R, ANGPTL8, LRATD2, TACSTD2, PURA, CGB2, BTNL9, NOBOX, S100A12, IL7R, ATAD3C,
TG, NOS1AP, HSD17B13, SOX3, RIBC1, ACOX1, SRSF9, RS1, UBE2L5, UNC5C, PDCD5, CAPN8, CDHR5, CYP4A11, AMIGO3, SBSN, MGME1, ASIC4, PAX7, PARP3, HLA-DRB1, SOST, SIGLEC1, ANKRD22, STUM,
LRRD1, ARHGAP36, GCNT4, TEX48, SERPINC1, NMB, TTR, CCDC174, ATP6V0D2, DEFB106B, ALOX15B, OIT3, CES1, KRT17, ZNF831, SLC22A24, PCDH20, AP1M1, MYO1G, PHOX2A, EIF2S3B, SGCG, MAP1S, ZNF324B, SLC22A25,
GRK7, CD33, IRAG2, DDC, HORMAD2, ASTL, KLHL35, HTR3C, SPEM1, SLA2, BGN, PLA2G2A, SULT2A1, RHEX, GPR151, KCNC2, PPP1R3G, SIX6, CA5B, DLGAP3, MAB21L1, PPP1R14D, CORO6, GPR150, GTF2IRD2B,
HP, MROH2A, RERGL, ASB5, NOP10, EPB41L2, FAM177B, COL6A2, GOLGA8H, ERP29, NR5A1, ADAD1, RCC1L, ITGB7, EFCAB3, BCL2L15, GJB5, SETD7, FLRT3, CCL5, IGIP, CACNG3, ACOT13, SLC22A14, HYLS1,
LIPN, BMP8B, FAM241B, CLIP4, NIM1K, LRRC61, CCDC190, SIX2, PCDHA3, MAGIX, DEFB109B, POF1B, LITAFD, TLR4, CLEC12A, POPDC2, KCNE1, CCT3, SYNGR4, UBA7, CLK1, NT5C1A, OR10AG1, TLR1, XCL1,
MNX1
